Organism: Homo sapiens
Source: CM4AI KOLF21J CRISPRi Gene Perturbation Atlas, Harmonizome

Up-regulated genes (232):
LRRC72, KAT7, REEP5, RAG2, TM4SF20, NIPAL4, SDR9C7, UGT1A10, RAB44, CCDC190, ABCG8, PQBP1, ACSBG2, CAPN14, H1-10, NOX3, TNFRSF12A, PKHD1L1, OR7D2, DNAJC21, NLRC3, SMCO1, PTGDR, RBP4, EMILIN1,
TTC24, GABRA6, CFHR4, SLC15A5, PTPRH, VSTM1, PERM1, HNF1A, WFDC9, FXYD2, TCF21, DLX5, TMEM134, SLC46A2, PLA2G3, C1orf105, SLC36A4, EPX, CLEC12A, FERMT2, ACVR2A, ELF4, PEX12, OR9A2, CPAP,
NGB, HHATL, OR2AJ1, UBE2A, IMPG2, CXCL13, ERVV-2, FAM25G, BTBD16, TMPRSS6, AWAT1, SLC9A3, ASAH2B, TEX12, MRPL58, CORT, ISM1, CMPK2, STARD3, CABP7, CASQ1, IER2, ETF1, SLC51B, SERTM2,
NUPR1, TMPRSS11A, LMX1A, ACR, PLA2G5, COL17A1, CT55, NYX, ZAR1L, KCNJ9, LCT, TMEM86A, MAGEA12, OR5AS1, ZC3H12D, EQTN, S100A5, PIGZ, LYVE1, STAP1, FLI1, PIK3C2G, XPNPEP2, TSSK4, ARMCX5-GPRASP2,
TLR2, ACTG2, MR1, ERVFRD-1, IRX4, EBF2, PGLYRP4, CABCOCO1, PNPLA1, UNC13C, ADAP1, SERPINB8, CIMAP1B, FAS, ADCY4, SLX1A, TBC1D12, GADL1, PCDHGB5, PCDH20, LONRF2, WDFY4, ALG10B, ASIC4, LOC124906892,
CASQ2, SDR16C5, SPINK1, CACNG2, GFRAL, ITGB3, GOLGA7B, PSCA, RNF112, DMBX1, PRR15L, CLCNKB, CCDC63, POLR2H, COX7C, DDX53, LRIG2, CYP26C1, MAP3K7CL, NPAS4, H1-6, FGFBP2, NHLH1, ABCG5, SLC17A1,
KIF12, TPTE, CHI3L1, ZNF486, CALHM5, CCL15, HUS1B, SSTR5, PROB1, SVEP1, CRYBB2, ABO, DHH, CYP1B1, SPATA31G1, PSD2, RWDD1, TMEM225B, CIMIP2C, LHX2, TPPP2, CYP4F12, C8orf90, CES4A, LOC124903317,
EAPP, TG, SIRPB2, DCAF4L1, DDC, ULBP1, SMIM35, PNMA5, CAMK1G, PHTF2, EFCAB8, NCR3LG1, CD34, UCP3, IGSF10, MYBPC1, KLLN, TAF1L, HORMAD1, GPAT2, NKPD1, SLC35A2, WEE2, CFAP97D2, GARIN6,
PCDHGA2, NYAP2, FZD7, SRMS, UBE2Q1, OCM2, LHX5, LDB3, MYRF, LCN15, SCN10A, THUMPD2, GLIPR1L2, PPP1R14C, LYRM2, ASZ1, CYP2A6, TGM3, PSMA8, TNFSF13, PIGP, PRTN3, SARDH, MYL10, CCDC166,
ADRA2C, NFIL3, KRT17, ETV7, EIF5A, RHNO1, LRRC9

Silenced gene: SETX
